Set: Acebutolol
Species: Homo sapiens
Database: Enrichr library LINCS L1000 Chem Pert Consensus Sigs
Set type: genes differentially expressed after treatment with a drug or compound
Resource: https://maayanlab.cloud/sigcom-lincs/#/Download

Up-regulated or higher (248):
ABCG2, ABLIM1, ACLY, ADCY2, AGT, AGTR1, AHSG, AK4, AKR1B10, AKR1C3, AKR7A2, ALB, ALDH1A2, APBB2, APOA1, APOB, APOC2, ARHGAP6, ARHGEF6, ARL4A, ASB13, ASCL1, ATP2B4, ATP5PD, BCHE,
BDH2, BEX1, BPHL, C1R, CAPZB, CASP10, CAST, CCK, CD83, CDC20, CFB, CHI3L2, CHL1, CLCA1, CLCN3, CLU, CNN1, CNN3, COL1A2, COL6A3, COLEC12, COPS7A, CRIP1, CSGALNACT1, CTSG,
CXADR, CXCL14, CXCL6, CXCL8, DACH1, DAXX, DCHS1, DDAH2, DEFA5, DEFA6, DHRS9, DIRAS3, DLK1, DPEP1, DRC9, DUOX2, EAPP, EDNRB, EFNB3, EGR3, EIF2S3, EIF3I, ENC1, ENO2, ERLIN2,
ESR1, FABP1, FABP5, FABP7, FAM162A, FCGBP, FGB, FGF13, FGF2, FGFR3, FRZB, GAP43, GASK1B, GDF3, GDI2, GFAP, GFOD1, GJA1, GLDC, GNG11, GPM6A, GPM6B, GREB1, GYPC, HEPH,
HIC2, HNMT, HPGD, IARS2, ID4, IER5, IGFBP2, IGFBP4, IGFBP5, IKZF1, IL33, IL6ST, JAM2, KLF10, KLF4, KRT19, KRT20, KRT81, L1TD1, LAMC1, LASP1, LIN28A, LMO4, LRP4, LSM2,
LTB, LTF, MACF1, MAFB, MAL, MAN1C1, MARCKS, MAST2, MFHAS1, MMD, MMP12, MMP3, MRTFB, MSMO1, MT1E, MT1F, MT1G, MT1H, MT1HL1, MT1M, NANOG, NDN, NEBL, NEDD9, NES,
NFATC4, NOVA1, NPTX1, NPTXR, NPY1R, NTS, NUDT4, OLFM1, OLFM4, OLFML3, PAMR1, PBX1, PCOLCE, PCSK1, PDE4B, PDGFRA, PDLIM4, PDZK1, PDZK1IP1, PGAM1, PID1, PKM, PLBD1, PMEL, PRKCB,
PTGER2, PTPRN2, PTX3, RAI2, RAP1B, RARRES1, REG1A, REG3A, RGS4, RNASET2, RND3, RPS26, RPS4Y1, SALL2, SCG3, SCGB2A2, SCUBE2, SDC2, SELENOP, SEMA4C, SERPINA1, SERPINB1, SERPINB6, SETBP1, SFRP1,
SH3BGRL, SLC16A4, SLC17A7, SLC1A1, SLC2A3, SLC2A5, SORD, SOSTDC1, SPINK4, SRC, SRGN, SRPX, STC1, SV2A, TARBP1, TBX3, TENT5A, TFF1, TFF3, TFPI, TFPI2, TGFBR2, TGFBR3, TIMP4, TM4SF4,
TMEM100, TMEM158, TMEM47, TMT1A, TNC, TNFAIP2, TNFRSF11B, TNFSF10, TOMM20, TOX3, TRIM38, TSPYL5, TUBB, TUBB2A, TXNDC9, TYRP1, UQCRH, WIF1, WNT5A, YME1L1, ZFP36L2, ZNF423, ZNF91

Down-regulated or lower (245):
NANS, ELN, ATP13A3, TIMM9, HOXD1, GPI, EGFL6, HSPG2, NDRG1, INPP5A, SLIT2, ATP9A, CYB5R2, PTHLH, BAD, CILP, SFTPC, DHCR7, MXD4, YIF1A, CHEK1, RRAGD, MCOLN1, AURKB, ASS1,
ANO1, SOS2, SPAG1, HOMER3, MPO, NOTCH3, LTBP2, CD8A, GAB2, MAGEA4, CDH13, TES, PLA2G4C, ACSL4, CDKN2A, RBPMS, SOAT1, RCBTB1, GNA15, SHB, LDOC1, SULT1C2, PLCB4, GREM1, CERS2,
AEBP1, EXT1, SMURF1, SLC38A1, GNPTAB, FOXD1, RFTN1, LRRC15, PIGB, PEG10, TASP1, DOHH, TTF2, LRRC1, CCN1, HLA-DQA1, NINJ2, RCAN2, DNM3, AOPEP, LIMA1, SGCB, JCHAIN, SLC7A5, ASPN,
SLC26A2, MN1, VDR, IFRD2, DLC1, ANK3, NVL, WASHC5, HES1, PKP2, TAGLN, RRBP1, CD9, STK39, LPIN1, AGTPBP1, SIX1, PDE4DIP, HOOK2, NUAK1, TIMP3, ADGRF5, TPRA1, PAFAH1B1, TACC2,
WIPI1, COL4A3, COMP, RGS5, VTCN1, TUFT1, RGS3, HERPUD1, ADIPOQ, SEC61B, PMM2, KIF3A, AOC3, MYO6, SLCO3A1, MAP4K5, KRT7, KLF5, FAP, SLK, GPX4, SLC35F2, CLDN10, CD55, SFTPA2,
GOLGB1, LAMP5, MSLN, STAP2, PPFIBP2, THBS2, GNAI1, HSPA6, LAMB3, ABCC5, PLXNC1, RAB2A, SFRP4, COBLL1, ITGAE, SQLE, TRIB3, PLXND1, SLC34A2, PTGIS, MUC5B, MAP3K5, ST6GALNAC2, GOLT1B, TPD52,
RAB38, SMC5, DOCK9, MAGED1, RSF1, COL10A1, MICAL2, SFTPB, MPZL2, SPP1, DDAH1, DEGS1, HYOU1, FCER1A, GAPDH, ACTA2, FBLN2, ABHD3, GLS, PRKCZ, MFAP5, EFNA1, KMT2B, DLX2, ANKRD27,
TMC6, PHACTR2, SLC31A2, RAB40B, COL16A1, DSE, NKX2-1, ENPP2, FNBP1, GPX3, PPP1R26, TEX10, MTCL1, CADM1, DEPTOR, CARD10, ZC2HC1A, ARCN1, CHST15, GRB14, SC5D, KCTD12, POSTN, ATAD2, ITGBL1,
CCN3, INHBA, TMEM147, PLPP2, BGN, ABCG1, EPB41L4B, FUT1, DKK3, ASNS, UBB, HOXB6, ZBED2, HSPA1A, C2CD2, SUPV3L1, PAK1, GALNT14, KRT14, TM9SF3, MAGEA12, ACSL1, FIS1, VPS72, TMCC1,
CD1E, FBXO21, MMP2, CEMIP, PTPN3, BCAR3, PRSS8, ELF5, METRN, AMIGO2, MAP7, SLC27A6, SDC1, RUNX1, G0S2, INSR, COL15A1, CHPF2, DYNC1LI1, KRT18
